Genes Up-Regulated By HSP90 Inhibitor In Quadriceps Of Hsf1 KO Mice GSE95602
Mus musculus, Enrichr library HDSigDB Mouse 2021

Study: GSE95602
Set type: gene signatures collected for Huntington's disease research
Resource: https://www.hdinhd.org/

Genes (33):
Smarcb1, Clic4, Mthfd2, Slc7a5, Slc1a4, Dusp14, Dkkl1, Cacna1b, Rpl35a, Lrat, Trib3, Lpar6, Slitrk4, Arl14ep, Xpot, Omg, Pacsin2, Rab19, Pcdh8, Esco2, Lamp5, Slc2a2, St8sia1, Slc7a1, Disp3,
Plekhf2, Col9a1, Lrr1, Chrm4, Sesn2, Cebpg, Il21r, Arhgap36
